Organism: Homo sapiens
Source: Harmonizome dataset Tahoe Therapeutics Tahoe 100M Perturbation Atlas
Set type: drug perturbation
Association: gene-drug perturbation associations by differential expression of gene following drug perturbation
Measurement: gene expression by RNA-seq

Increased expression (100):
MYH9 PLEC EEF2 FLNA APP GBE1 FLNB TNIP1 ITGA3 LPP SMAD3 FNDC3B ITPR3 CALR TAF15 SIPA1L3 SEPTIN9 PABPC1 RPL3 IGF2BP2 MACF1 SETD5 SREBF2 LAMC2 ASPH
VEGFA KRT7 PTPRF HNRNPA1 CSNK1A1 UBE2E2 AGAP1 USP9X PRRC2B DCBLD2 TBC1D22A PAX8 CREB5 MED15 P4HB BHLHE40 HUWE1 LAMB3 ANKRD36 NUMA1 MPRIP PRELID2 SET PATJ HIVEP2
PSD3 CANX APLP2 MINK1 P4HA1 DDX17 MYH14 PTK2 AFDN SPTBN1 CLTC DYNC1H1 HSPA8 NCOR2 UPP1 B2M ANKRD11 MKI67 N4BP2L2 EEF1A1 ATXN1 TPM3 GSK3B PPP1R13L KDM6A
RNF213 AHNAK2 CD44 ARID1A POTEF RAD23B COPA SPTAN1 ATXN2 OSBPL10 ERGIC1 FNIP1 UBR4 CTBP2 BCL2L1 ZFHX3 PDIA3 PRRC2C ACTN1 LENG8 ATP2C1 ICAM1 ABTB2 PHC3 PPDPF

Decreased expression (100):
- GAPDH (glyceraldehyde-3-phosphate dehydrogenase)
- FTL (ferritin light chain)
- HSPA5 (heat shock protein family A (Hsp70) member 5)
- TMSB10 (thymosin beta 10)
- TPT1 (tumor protein, translationally-controlled 1)
- HSP90AA1 (heat shock protein 90 alpha family class A member 1)
- RPL35A (ribosomal protein L35a)
- CCND1 (cyclin D1)
- RPS6 (ribosomal protein S6)
- RHEX (regulator of hemoglobinization and erythroid cell expansion)
- PTMA (prothymosin alpha)
- RPS24 (ribosomal protein S24)
- RPL19 (ribosomal protein L19)
- RPLP1 (ribosomal protein lateral stalk subunit P1)
- RPL23 (ribosomal protein L23)
- RPS8 (ribosomal protein S8)
- ALCAM (activated leukocyte cell adhesion molecule)
- ENO1 (enolase 1)
- HMGB1 (high mobility group box 1)
- RPL12 (ribosomal protein L12)
- RPS19 (ribosomal protein S19)
- AHNAK (AHNAK nucleoprotein)
- LDHA (lactate dehydrogenase A)
- ERO1A (endoplasmic reticulum oxidoreductase 1 alpha)
- RPL28 (ribosomal protein L28)
- IER3 (immediate early response 3)
- RPL32 (ribosomal protein L32)
- SMC4 (structural maintenance of chromosomes 4)
- HSPD1 (heat shock protein family D (Hsp60) member 1)
- HSP90AB1 (heat shock protein 90 alpha family class B member 1)
- RPS14 (ribosomal protein S14)
- GNAS (GNAS complex locus)
- RPLP2 (ribosomal protein lateral stalk subunit P2)
- RPL38 (ribosomal protein L38)
- S100A10 (S100 calcium binding protein A10)
- YWHAZ (tyrosine 3-monooxygenase/tryptophan 5-monooxygenase activation protein zeta)
- RPL26 (ribosomal protein L26)
- MACROD2 (mono-ADP ribosylhydrolase 2)
- HMGA1 (high mobility group AT-hook 1)
- RPS15 (ribosomal protein S15)
- S100A9 (S100 calcium binding protein A9)
- RPL37A (ribosomal protein L37a)
- RPL31 (ribosomal protein L31)
- RPL34 (ribosomal protein L34)
- RPS16 (ribosomal protein S16)
- RPS29 (ribosomal protein S29)
- RPL13A (ribosomal protein L13a)
- RPL9 (ribosomal protein L9)
- NPR2 (natriuretic peptide receptor 2)
- VDAC1 (voltage dependent anion channel 1)
- RPL27 (ribosomal protein L27)
- RPL4 (ribosomal protein L4)
- RPS5 (ribosomal protein S5)
- YWHAB (tyrosine 3-monooxygenase/tryptophan 5-monooxygenase activation protein beta)
- RPL35 (ribosomal protein L35)
- LCORL (ligand dependent nuclear receptor corepressor like)
- RPL11 (ribosomal protein L11)
- RPS21 (ribosomal protein S21)
- HNRNPA2B1 (heterogeneous nuclear ribonucleoprotein A2/B1)
- NPM1 (nucleophosmin 1)
- HNRNPU (heterogeneous nuclear ribonucleoprotein U)
- S100A6 (S100 calcium binding protein A6)
- RPL5 (ribosomal protein L5)
- WWOX (WW domain containing oxidoreductase)
- RPS20 (ribosomal protein S20)
- RPS27A (ribosomal protein S27a)
- MYL12B (myosin light chain 12B)
- RPS25 (ribosomal protein S25)
- LDHB (lactate dehydrogenase B)
- ITGB1 (integrin subunit beta 1)
- ITGB8 (integrin subunit beta 8)
- DSTN (destrin, actin depolymerizing factor)
- LOC102724023 (glutamine amidotransferase class 1 domain containing 3B)
- DEK (DEK proto-oncogene)
- TSC22D2 (TSC22 domain family member 2)
- ZSWIM6 (zinc finger SWIM-type containing 6)
- FAM162A (family with sequence similarity 162 member A)
- EIF5B (eukaryotic translation initiation factor 5B)
- RPS4X (ribosomal protein S4 X-linked)
- TFRC (transferrin receptor)
- NUCKS1 (nuclear casein kinase and cyclin dependent kinase substrate 1)
- CD55 (CD55 molecule (Cromer blood group))
- WWC1 (WW and C2 domain containing 1)
- RPL36 (ribosomal protein L36)
- DNAJA1 (DnaJ heat shock protein family (Hsp40) member A1)
- NAALADL2 (N-acetylated alpha-linked acidic dipeptidase like 2)
- MATR3 (matrin 3)
- RPS11 (ribosomal protein S11)
- ATP5F1B (ATP synthase F1 subunit beta)
- RPS3 (ribosomal protein S3)
- SMARCC1 (SWI/SNF related BAF chromatin remodeling complex subunit C1)
- ATP1B3 (ATPase Na+/K+ transporting subunit beta 3)
- DHX9 (DExH-box helicase 9)
- UBE2D2 (ubiquitin conjugating enzyme E2 D2)
- ATP1B1 (ATPase Na+/K+ transporting subunit beta 1)
- RPS23 (ribosomal protein S23)
- RPS2 (ribosomal protein S2)
- RPL27A (ribosomal protein L27a)
- SFXN1 (sideroflexin 1)
- RTN4 (reticulon 4)

Set: Cyclosporin A_HEC-1-A
Cyclosporin A perturbation in HEC-1-A cell line (Tahoe Therapeutics)
